# Zomepirac-2.8 mg/kg in Saline-Rat-Kidney-0.25d

Organism: Rattus norvegicus
Source: Enrichr library DrugMatrix
Set type: genes differentially expressed in rat or human cells and tissues after a compound
Resource: https://ntp.niehs.nih.gov/drugmatrix/

Up-regulated or higher (288):
Dusp2, Tmem147, Slc7a7, Polr2g, Sar1b, Grhpr, Nat8f3, Calml4, Iah1, RGD1565157, Dmac1, Hao2, Pgam1, Usp2, Pld2, Timm21, Rpl39, Ptprj, Plpbp, Fn3k, Lamtor1, Timm13, Agpat1, Klc4, Dapk1,
Tmem256, C1qc, Timm17a, Higd2a, Eci3, Serpini2, Mrpl17, Arid2, Ppp1ca, Nit2, Zwint, Bloc1s2, Slc37a4, Dpys, Glod5, Mcrip2, Itpa, Isca2, Rdh5, Psma6, Ciapin1, Inhbe, Asxl1, Slc25a45, Clns1a,
Mag, Ndufb8, Gatm, Erp29, Npc2, Serp1, Lrp2, Psmb7, Tmt1a, C1qa, Adora3, Sod1, Cd63, Sdf2l1, Sars1, C18h18orf32, Plrg1, Txndc15, Aif1, Tff3, RT1-Da, Tnf, Alad, Slc35b4, Sctr,
Cops9, Akap4, Pcmtd2, Mrps5, Papss1, Cyb5b, Zfp746, Trappc2, Mdfic, Emc2, Tmed7, Pdzd11, Cyb5a, Ccl6, Pop5, Baat, Pcsk7, Gadd45gip1, Med1, Rexo2, Atp5mc3, Pet100, Ldhb, Cox14, Mgst1,
Ccdc126, Cpsf3, Pkib, Popdc2, Slc22a18, Vps36, Mtarc2, Psmc5, RGD1561181, Naxe, Pxmp4, Vps51, Cxcl16, Mat2b, Psmd13, Capn15, Maf1, Mtus1, Cdc42, Chd1l, Pola2, Slc22a5, Cxcl12, Tmem223, Acaa2,
Prodh2, Apoe, Eif4a1, Cope, Eif2s1, Mrps16, Hrk, Mrpl15, Faap24, Nptxr, Smad5, Hspa8, Pkd2, Slpi, Ghdc, Ppp4r3a, Acy1, Fbxw9, Pfdn1, Tns1, Trappc6a, Dao, Gldc, Rhoc, Bdh2,
Tyrobp, Ephx2, Stt3b, Eif3g, Slc6a18, Chst10, Dpp7, Psme1, Mef2a, Micos10, Slc44a4, Samm50, Cox7a2l, Gss, Alpk3, Dars1, Cmbl, Tmem14c, Dhrs1, Nudt16l1, Nlgn2, Kgd4, Pip5k1c, Kcnt1, Dcxr,
Gng13, Icam2, Vipr1, Mrps33, Fmc1, Ggh, Anpep, Dio1, Fam98a, Mmp2, Ppa1, Sms, Ubl4a, Hacl1, Pabir1, Sert1, Ndufs7, Fcho2, Mcee, Prpsap2, Dnajc15, Fcf1, Msl2, Rad23b, Atp5po,
Pfdn5, Paxx, Mpst, Erlin1, Ddx27, Fbxo9, Rrp7a, Hoga1, Tmlhe, Nap1l4, Spp2, Mgmt, Ndufaf8, Rps3a, Slc17a5, Rps15, Rps10, Slc22a1, Bkgd, Psmb3, Jagn1, Ctdsp1, Pecr, Thap4, Pef1,
Pnp, Rai14, Cmpk1, Amacr, Galnt11, Map2k5, C1qbp, Lage3, Pth2r, Ppp1cc, Tmed4, Ostf1, Stmp1, Kmt2b, Cstb, Katnbl1, Actl6a, Uap1l1, Vps72, Ctsh, LOC100910973, Gchfr, Psmc4, Vps29, Prom1,
Araf, Mrps23, Banf1, Igsf11, Hrg, Tollip, Bola1, Cyp1b1, Esd, Atp6v0b, Thnsl2, Idh3g, Ibsp, Sdhb, Cisd1, G0s2, Hmga2, Rbp1, Kcna2, Nsdhl, Mgat3, Tst, Mob4, Scn4a, Tacr1,
Akr1a1, Pklr, Fmo1, Adra1b, Msrb1, Fcgrt, Foxa3, Zfp469, Ptgds, Espn, Ldha, Mrps25, Psmb10

Down-regulated or lower (312):
Osgin1, Tsc22d1, Gclm, Gucy1b2, Eif5, Hsbp1, Acat1, Ola1, Ccn2, Cdhr5, Ppp2cb, Defb1, Tcp1, Cebpd, Gpm6a, Inmt, Cbs, Fmo3, Rpl10a, Uqcrc2, Ipmk, Tmed9, Lrpap1, Ifrd1, Nfe2l2,
Akr7a3, Psma1, Churc1, Nme2, Gstm1, Gsta3, Dnpep, Acadm, Psma5, Rnf10, Mxd4, Hmgn1, Rbbp7, Acadl, Arf4, Ca2, Tgoln2, Rpsa, Clcnka, Abhd17c, Cul3, Sft2d2, Plekhb2, Rps6, Akr1b1, Son,
Ndufb7, Mrpl16, Cdh1, Nudt4, Gadd45a, Tceal8, Epcam, Enpep, Lamp1, Nr1h2, Dlat, Tardbp, Zfp36, Alb, Atrnl1, Pals1, Cr1l, Wbp2, Cox19, Zfp354a, Ndrg1, Paqr6, Dusp3, Btg2, Cox7b,
Ccnl1, Acsm2, Pck1, Sostdc1, Calm2, Txnip, Anapc5, Nptn, Jun, Ermp1, Rnf130, Atp1b1, Pgk1, Psat1, Serbp1, Wdr1, Plod2, Adi1, Id2, Atp6ap2, Mal2, LOC685548, Rbm39, Tm9sf2, Perp,
Tpcn1, Coa5, Ndufb11, Prdx1, LOC690109, Ddc, Rps11, Comt, Zeb1, Ctsl, Slc22a12, Btbd1, LOC103690178, Gem, Ywhah, Apcs, Gclc, Tpm4, Immt, Bsg, Hp, Id1, Papss2, H1f0, Tmed2,
Apoc1, Psph, Uqcrh, Fat1, Agxt2, Uba2, Mrfap1, Arl2bp, Plpp2, Pdia3, Sult1c2a, Ccni, Atp5f1c, Epb41l5, Ctla2a, Zfp598, Csrp1, Nek9, Stip1, Prph, Rnf5, Trim35, Fbxw11, Ccdc47, Nid2,
Umod, Cx3cl1, Rab17, Cyp2e1, Mpnd, Gnb1, RGD1564906, Aqp7, Spp1, Cycs, Atp2b1, Ethe1, Aldh6a1, Arl1, Tsen34, Hsd11b2, Pnrc1, Gstp1, Canx, Pyroxd2, Ppp1r1a, Me1, Zfp36l1, Dpp4, Atf3,
Sparc, Mrpl43, Dmac2, Ldhal1, Etnk1, Xpo1, Dohh, Cnn3, Cic, Npr1, Cd74, C10h17orf58, Bri3, Psma4, Slc7a12, Rack1, Plbd2, Cltrn, Rab5if, Copb2, Mdh2, Ankrd10, Ankrd13c, Fth1, Ces1c,
Ap2m1, Scn1b, Hnrnpk, Crocc, Ngrn, Gspt1, Sypl1, Irf2bpl, Rpl10, Kiaa1191, Gstt3, Nfib, Tpt1, Nedd8, Tagln2, Aadat, Dync1i2, Sdcbp, Pgap6, Rpl6, Ubl3, Ptgr2, Mrpl10, Itm2c, P4hb,
Slc25a36, Dusp7, Egf, Chpt1, Cela1, Atp5f1a, Bpnt1, Gbe1, Rps19, Hspa5, Folr1, Tspan3, Snrpel1, Dstn, Acss2, Fahd2a, Rps8, Tcf4, Acsl4, Klf9, Furin, Rps20, Nnt, Cryab, Glul,
Depp1, Hp1bp3, Pcbp1, Rnasek, Eif5b-ps1, Slc25a4, Fam20c, Srsf11, Tle2, Pacc1, Sccpdh, Nipsnap1, Fndc3a, UGT1A6, Fundc1, Ube2b, Col4a5, Serpina3c, Ctnnal1, Slc3a1, Smpd1, Tuba1b, S100a4, Acyp1, Timm8a1,
G6pc1, Vmp1, Hnrnpm, Arl8b, S100a16, Tspan12, Wwc2, Vdac3, Atp5mc1, Ugdh, Cdc50a, Use1, Igfbp5, Kank1, Rfk, Cxxc5, Eps8l2, Retsat, Pnpla2, Setd3, LOC494529, Ndufa5, Adss2, Adnp, Snw1,
Anxa5, Rpl23, Selenop, Acta2, Wdr13, Atp6v1a, Tmcc2, Ybx3, Ppfibp1, Hspe1, Mrps35
